Gene list: STK10 knockdown 96h A375
Species: Homo sapiens
Database: Enrichr library L1000 Kinase and GPCR Perturbations
Set type: genes differentially expressed after knockdown, knockout, mutation or overexpression of the named gene
Resource: https://clue.io/

Up-regulated or higher (300):
KLK14, DLX6, LIPE, CYRIB, GOLGA2P5, RBMS2, VPS53, PIK3C3, LARGE1, SLC14A2, CRYGD, CETP, NSG2, SOX14, CASS4, SGCD, HERC3, SCNN1D, MAGEC2, JHY, HAND2, PCDHA2, RPS24, RGS7, IGFALS,
FOXB1, LETM1, SLIT1, PRKACG, TBC1D22B, RFXAP, TMEM209, CACNA1F, RHO, IL23A, LATS1, RENBP, PPIA, RNF6, DNAH6, SCN2B, ADCY1, SLC18A3, H1-6, TUBB7P, GHR, CRYGC, IBA57, NFATC3, MYCNOS,
AGPAT2, TBX10, SLC30A9, ZKSCAN8, FBXL2, SNAPC3, SAFB, OTOF, PPP1R13B, ZFP64, CLSPN, HSPB2, ABHD8, EDA, GRIN1, TAOK2, TACR1, SIX5, NRAS, RBM12B-AS1, TBC1D2B, SMAD9, GNAO1, KRT38, H2AC15,
SIGLEC7, KSR1, CCT8L2, KCNA6, MYO3A, GIPR, ALX3, ABCC9, C10orf95, SP3P, PPP1R7, CACNA2D1, RXFP3, PCYT1B, H4C5, DLGAP1, DLGAP2, FLJ13224, NPAS1, ATXN2L, DIAPH2-AS1, CNOT4, ZNF362, TTC22, MTHFR,
TRPC7, CDK20, CD101, RASSF8, AVPR1A, SLC19A4P, DYRK1A, SNAPC2, KCNQ4, LFNG, CCDC85B, LINC01565, INPP5E, DNAH3, CFAP70, SERGEF, H4C4, S100A5, LOC729164, FZD9, ASMT, RAB3D, OR2H2, CDX2, ABO,
SMARCA4, BMP10, RPL19, TRPV5, CCDC28B, CTNNA3, MYL10, NUDT7, DNAI1, H2BC15, POU3F1, NECTIN1, IQCC, KCNH4, NTRK1, RUNX2, SARDH, HTR5A, CCDC33, IL1B, MED18, TRIP11, BPY2, EPCAM, TMEM94,
DMC1, C11ORF48, RS1, OR12D2, GUCA1A, SEMA4F, RIMS2, MTSS2, GLRA2, CDK13, LOC441601, IRS4, TFPT, UCP3, CNGB3, ERGIC3, RPL8, RGS6, KCNH1, NPFFR1, DLX4, CHAT, ERICH1, TAL1, CYP2A13,
PAFAH1B2, DBF4B, TRIM46, AGAP2, ISG20L2, PCDHGA1, CDKAL1, FAM182B, DOCK5, DCAKD, MTOR, CCAR2, ATP6V1D, ABCA11P, SEC24B, CROCC, GLRA1, ANP32CP, ZNF391, ANXA2P3, TCP10L3, ZZZ3, ADAMTSL2, DYRK1B, LIM2,
DNAJB12, PBOV1, PCDHB3, PCDHB11, MLX, GFOD1, HOXD9, BRD3OS, TIAL1, NR2F6, ATP2B3, FUT7, MAP2K7, DBH, NUS1P3, SPEF1, LRRC41, EPO, ST20, HGC6.3, HYDIN, LOC399904, PRDM8, E2F2, SIGLEC8,
ANKS1B, BAZ1B, GRIP1, MYH14, CCDC71, RCE1, MGAT3, GPR32, MIR600HG, MUSK, GUCY1B2, SPATA6L, EFNA2, RNF8, MAP1A, DOCK9, ERC2-IT1, LOC100507164, MYH13, GDAP1L1, SNTG2, MTA2, RPL30, CDKL2, DLEC1,
MAU2, TMEM212, PRDM10, GJC1, TCL6, ADGRD2, KCNA4, RHEB, ALDOAP2, TTC38, PIK3CG, LOC51145, ATF7, NEUROD4, CSF3, CDC27, CORT, CRYGA, C13ORF41, LAMC2, NOCT, RPP38, KCNC2, PTPRS, GCNT4,
FGF17, SMAD6, KIR3DX1, VSX1, FAAP24, THAP3, RGR, FN3K, WSCD2, CORO7, SYNGR3, MYT1, RPS3A, NF2, DUSP21, RPS13, NPPA, ETV3, DNAH2, SLC66A1, LZTS1, LOC100294145, SAR1A, MAD2L1BP, SP2

Down-regulated or lower (300):
A4GNT, ACBD4, ADAMTS20, ADAMTS6, ADRA1B, AKAP13, AKAP17A, AKAP4, AKIRIN2-AS1, ANGPT4, ANKRD34C, APAF1, APOL5, ART1, ASB4, ASIC3, ATRX, BABAM2, BCO1, BPESC1, BPNT1, BRWD1, C16orf95, C19orf73, C2orf68,
C8G, CABP5, CACNG5, CAPN11, CBL, CCDC121, CDC23, CDIP1, CDK10, CFL1, CHRNB3, CLCA3P, CLCC1, CLDN17, COL19A1, COTL1, CRADD, CRB1, CREBZF, CRHR2, CRYBB1, CTAGE1, CTDSPL, CYLC2, CYP2U1,
DCAF17, DDX19A, DFFB, DHODH, DHX58, DIAPH3, DISC1, DKFZP434C153, DNAJC28, DOT1L, DRICH1, DTX2P1-UPK3BP1-PMS2P11, DUS2, ECH1, EEF1G, EML2, EMSY, EPM2A, ESRRB, EZH1, FAM120A, FAM149B1, FAM3A, FAM53C, FBXO24,
FBXO4, FBXW10B, FCGR1A, FFAR3, FGF23, FOXD3, FOXN1, FOXN3-AS2, FSHR, GABRQ, GALR3, GARNL3, GCKR, GFM1, GGCX, GLI2, GPT, GPX5, GRIA4, GRIN2B, GSG1, GTF2E2, GTPBP8, GUCA1B, H3-4,
HADHB, HCG4B, HCN4, HDAC3, HDAC6, HEXA-AS1, HFE, HLCS, HNRNPA3P1, HR44, IFNA10, IFNA14, IL12A, ILF3, IRGC, ISOC2, ITSN1, KAT2A, KCNA10, KCNJ14, KLHL18, KLHL22, KLHL35, KRT32, KRT35,
KRT37, KRT85, KRTAP2-4, KRTAP4-7, KRTAP5-8, KRTAP5-9, LCOR, LDAH, LGALS1, LGALS13, LIMD1, LINC00574, LMF2, LOC100127886, LOC100130354, LOC100287483, LOC646934, LRRC14, LYZL6, MADD, MAGEB3, MAGEB4, MAPKAPK5-AS1, MAST2, MC5R,
MGAT5, MLH3, MMP27, MRM1, MRPS16, MRTFA, MSH4, MTG1, MTMR10, MYH15, MYOZ3, NCAPH2, NCLN, NCOA3, NFATC2IP, NFKBIB, NFYC, NMBR, NOL12, NPFF, NPY2R, NR6A1, NRL, OAZ3, OCLM,
ODAD2, OGFOD2, OR10J1, OR11A1, OR12D3, OR1G1, OR2J2, OR2S2, OR3A1, OR6A2, OR7A17, P2RX7, PAQR5, PARP1, PCCB, PCDH11Y, PCNA, PDHA2, PF4V1, PGAP2, PIAS1, PIDD1, PIGN, PKDREJ, PLEKHA8P1,
POLR2C, PPBPP2, PPEF2, PPIP5K1, PRAMEF10, PRAMEF12, PRKAA2, PRSS1, PRUNE1, PSG11, PTCH2, PTH, PTPN21, PYCR3, QTGAL, QTRT2, RAB40A, RAD21L1, RARS2, RBM19, RBM6, RHCE, RHOT2, RITA1, RNASEH2B,
RNF17, RNH1, RNPS1, RPL23A, RPL41, RPL7A, RPS10, RPS14, RPS18, RREB1, RRP12, S100A6, S1PR5, SART3, SBSPON, SCAPER, SCN7A, SETDB1, SGSM3, SH2B1, SLC24A1, SLC25A30, SLC4A10, SLC66A3, SLC6A9,
SMG6, SMPD2, SMYD5, SNRNP70, SOX1, SPACA1, SPAG11A, SPATA31F2P, SPICE1, SRRM2, STK10, SYMPK, TAAR2, TAAR5, TAFAZZIN, TARS2, TAS2R14, TAS2R16, TBL1Y, TBL3, TDRKH, TFDP1, TIAM2, TLL1, TMCO6,
TMEM134, TRMT44, TRPM3, TTPA, TUBA1B, TXNRD2, TYMS, UBOX5, UBQLN3, UCN, ULK4, UNG, USP2, USP29, XRCC4, ZCCHC4, ZCWPW1, ZFR2, ZFYVE9, ZNF205-AS1, ZNF221, ZNF384, ZNF507, ZNF821, ZZEF1
